Set: CPC019 MCF7 24H-BRD-K68038686-10.0
Species: Homo sapiens
Database: Enrichr library LINCS L1000 Chem Pert
Set type: genes differentially expressed after treatment with a drug or compound
Resource: https://clue.io/

Up-regulated or higher (22):
- EPN2 (epsin 2)
- OPRM1 (opioid receptor mu 1)
- CDH3 (cadherin 3)
- PRKCI (protein kinase C iota)
- SNCA (synuclein alpha)
- PTPRJ (protein tyrosine phosphatase receptor type J)
- TMT1A (thiol methyltransferase 1A)
- TRIM13 (tripartite motif containing 13)
- BTF3P11 (basic transcription factor 3 pseudogene 11)
- ATP6V0E1 (ATPase H+ transporting V0 subunit e1)
- IL16 (interleukin 16)
- CBLL1 (Cbl proto-oncogene like 1)
- KCNMA1 (potassium calcium-activated channel subfamily M alpha 1)
- IGF1R (insulin like growth factor 1 receptor)
- C2CD5 (C2 calcium dependent domain containing 5)
- USP14 (ubiquitin specific peptidase 14)
- L1CAM (L1 cell adhesion molecule)
- PIGF (phosphatidylinositol glycan anchor biosynthesis class F)
- ADH5 (alcohol dehydrogenase 5 (class III), chi polypeptide)
- HUNK (hormonally up-regulated Neu-associated kinase)
- HUS1 (HUS1 checkpoint clamp component)
- LDLR (low density lipoprotein receptor)

Down-regulated or lower (10):
- ACSBG1 (acyl-CoA synthetase bubblegum family member 1)
- BCLAF1 (BCL2 associated transcription factor 1)
- BDKRB1 (bradykinin receptor B1)
- CASP2 (caspase 2)
- CNOT4 (CCR4-NOT transcription complex subunit 4)
- GFI1B (growth factor independent 1B transcriptional repressor)
- HEMK1 (HemK methyltransferase 1, mitochondrial release factors N(5)-glutamine)
- LSR (lipolysis stimulated lipoprotein receptor)
- OXA1L (OXA1L mitochondrial inner membrane insertase)
- TMCO1 (transmembrane and coiled-coil domains 1)
